Organism: Mus musculus
Source: Enrichr library Disease Perturbations from GEO
Set type: genes differentially expressed in disease samples or models against controls
Resource: http://www.ncbi.nlm.nih.gov/geo/

Up-regulated or higher (235):
Chia1, Atp1b1, Sdc1, Rps18-ps6, Fos, Clu, Mrc1, Herpud1, Rpl10a, Rpl22l1, Cd74, Sftpa1, Iglc2, Krt7, Gde1, Slc34a2, Hint1, Lpcat1, St8sia6, Atp11a, Naxe, Ptgr1, Akr1b8, Paics, Lcn2,
Ptprf, Wfdc17, Tyrobp, Gclc, Atp6v0d2, Krt18, Vmp1, Gm16374, Fasn, Hp, Meg3, Atp6v1g1, Ighm, Tceal9, Atp5pb, Psma2, Dcxr, Tnfrsf12a, Golm1, Fcer1g, Prdx1, Bhlhe40, Bsg, E430024C06RIK, Ctsh,
Ndufa2, Atp1a1, Cstb, Mpeg1, Acsl4, Coxfa4, Tmem243, Serpine2, LOC100038947, S100a11, Rap1gap, Ighg1, Ugt1a10, Prr15l, Snx25, Cldn7, Rpl32, Tgoln1, Gpx4, Tnfsf9, Gsta4, 1200015M12Rik, Lrg1, Naxd, Iglc3,
Ldha, Sdc4, Elovl1, Ctsk, Sgpp2, Igkv8-30, Hspa1b, Itm2a, Nme2, Atp5mc3, LOC100504949, Ccnd1, Apoe, Rpl31-ps12, Fcgr3, LOC630855, Plin2, Pmvk, Rgcc, Zfas1, F3, Plp2, Pglyrp1, Cdkn1a, Sec61g,
Eif3f, Me1, Stard10, Igha, Clec7a, Cd68, Muc1, Dmkn, Rnaset2b, Sftpd, Napsa, Aqp5, Igkv12-46, Il33, Gm7334, A130040M12Rik, Eno1b, Hdc, Hmgn1, Ctss, Aldoa, Ptprn, Rpl17, Gabarap, Cebpa,
Phlda1, Adss1, Tmem213, Trf, Chi3l1, Slc26a4, Gapdh, Ereg, Retnla, Cd14, Gm12191, Ccl6, Gm13363, H2-Aa, Rps19, Gkn2, Ch25h, Tpi1, Cd9, Bnip3, Arf6, Ctsd, Cdc50b, Mrpl32, Bcl2a1d,
Dram1, Pcbd1, Cldn3, S100a1, Basp1, Slc15a2, Rps27l, Nudt4, Lgals3, GM19420, Lrrc8c, Wfdc21, Rpl10, Krt8, Krt19, Mal, Lilrb4a, Azin1, Glrx, Aox3, Cks1b, Tmc4, Rps2, Gm3579, Fetub,
Npc2, AU021092, Slc12a2, Mt2, Dap, Ctsz, Cxcl17, Tmem50b, C4b, Spint1, Vcpkmt, Atp6v0c, Hk2, Jchain, Rpl36al, Scd1, Avpi1, LOC433053, Fat1, Msrb1, Atp6v0d1, 3930401B19Rik, Rbp4, Spint2, Sftpb,
Myh7, C1qa, Slc25a5, Bmp4, Itih4, Ear12, Ppid, Mt1, Dusp6, Prnp, Wfdc2, Errfi1, Spp1, Slpi, Rplp0, Chil3, Hspa8, Egr1, Rpl6, Rps8, Gm8225, Lamc2, Ano1, Tgoln2, Ctsc,
Dcn, Ighg, Mgst1, Sat1, Selenbp1, Cxcl15, P4hb, Fcgr2b, Rnf149, Areg

Down-regulated or lower (365):
2900001G08Rik, 6230424C14Rik, Abca8a, Abi3bp, Ace, Acer2, Acot7, Acoxl, Acvrl1, Adgre5, Adgrf5, Adgrg6, Adgrl4, Adh1, Adrb1, Adrb2, Afap1l1, Ager, Agpat4, Ahnak, Ahr, AI956758, Akap12, Alas2, Aldh1a1,
Amotl2, Ankrd13a, Antxr2, Aplnr, Aqp1, Arap3, Arhgap29, Arhgef26, Arrdc3, Atf5, AU020206, AW112010, B2m, BC028528, BC094435, Bgn, Bmp6, Bmpr2, Bvht, Ca2, Ca4, Cadm1, Calcrl, Capn2, Cav1,
Cav2, Cavin2, Cbr2, Ccl5, Ccn2, Cd200, Cd24a, Cd34, Cd47, Cd52, Cd93, Cdc42bpg, Cdc42ep1, Cdh11, Cdh5, Cdo1, Cemip2, Ces1d, Chst1, Cldn5, Clec14a, Clec1a, Clec2d, Clic4, Clic5,
Clk1, Cnn2, Cnn3, Col4a2, Col6a2, Col6a3, Cox6a1, Crip1, Crip2, Crispld2, Cryab, Cst3, Ctdsp1, Ctla2a, Ctla2b, Cxcr4, Cyb5a, Cyp2b10, Cyp2f2, Cyp4b1, Cyth3, Cyyr1, Dazap2, Dbp, Ddx3x,
Dennd2b, Dennd3, Dennd5a, Dlc1, Dnajc8, Dpep1, Dpt, Dpysl2, Dusp1, Ecscr, Efemp1, Efnb2, Egfl7, Ehd4, Eif1, Eif4a2, Emp2, Eng, Enpep, Epas1, Ephx1, Esam, Ets1, Eva1b, F2r,
Fabp5, Fam162b, Fbln5, Fendrr, Fermt2, Fhl1, Fkbp1a, Fkbp9, Fmo1, Fmo2, Fnbp1l, Foxf1, G0s2, Galnt18, Gata2, Gbp2, Gbp7, Ghr, Gimap4, Gimap8, GM19558, GM3601, Gnai2, Gnb2, Gng11,
Golm2, Gpihbp1, Gpx3, Gsn, Gstm1, Gstm2, Gucy1a1, Gucy1b1, Gvin1, Gyg1, Gzma, H2-Q6, H2-Q7, H2-T23, H2bc13, H2bc4, Hba-a2, Hbb-b1, Hey1, Hilpda, Hopx, Hpgd, Hsd11b1, Hspb1, Icam2,
Ier3, Ifi27l2a, Ifi35, Ifitm1, Ifitm2, Ifitm3, Igfbp2, Igfbp3, Igfbp6, Impdh1, Inmt, Inpp5a, Irf1, Itga6, Itga8, Itm2b, Itpripl2, Jcad, Jun, Jup, Kdr, Kitl, Klf2, Klf4, Klf9,
Klhl5, Krt80, Lbr, Ldb2, LHFP, Limch1, Lims2, Lmo2, Lxn, Ly6a, Lyve1, Macf1, Mal2, Mamdc2, Map7d1, Mapk3, Marcks, Mat2a, Mcam, Mfap4, Mfge8, Mid1ip1, Mndal, Morf4l1-ps1, Ms4a4d,
Msn, Mxra8, Myadm, Myh10, Mylk, Myzap, Nek9, Nfkbia, Nherf2, Npnt, Nrep, Nrp1, Numb, Ogn, Olfml3, Id3, Paip2, Pakap, Pald1, Pcolce, Pcolce2, Pdcd4, Pde5a, Pdgfa, Pdgfrb,
Pdpn, Pecam1, Pgrmc1, Phlpp1, Plac8, Plpp1, Plpp3, Pltp, Plvap, Podxl, Pon1, Postn, Ppbp, Ppp1r14a, Prelp, Prex2, Prickle1, Prickle2, Pkd2, Prx, Ptgis, Ptprb, Pttg1, Pxdc1, Pxdn,
Pmp22, Tns1, Ramp2, Rap1a, Rapgef2, Rbms1, Rbp1, Reck, Rhob, Rhoj, Ripply3, Rps16-ps2, Rras, Rtkn2, S100a16, S100a8, S100a9, S100g, S1pr3, Saraf, Sash1, Cd36, Scel, Scgb1a1, Scgb3a2,
Scn3b, Scn7a, Scnn1g, Scube2, Selenop, Selenow, Sema3c, Sema3g, Septin4, Serping1, Serpinh1, Sh3bgrl, Shank3, Slc39a8, Slc43a3, Smad6, Snrk, Snx3, Sox17, Sox18, Sparc, Sptan1, Sptbn1, Sptssa, Srgn,
St8sia4, Stard8, Stmn1, Tagln, Tbx2, Tcf21, Tcn2, Tek, Tgfb1i1, Tgm2, Tgtp1, Thbd, Timp3, Tjp1, Tm4sf1, Tmbim1, Tmcc2, Tmcc3, Tmem100, Tmem109, Tmem204, Tmsb10, Tmt1a, Tmt1a2, Tns3,
Tnxb, Tppp3, Tprg1l, Tspan13, Tspan7, Tuba1a, Unc45b, Ushbp1, Vcl, Vegfa, Vegfd, Vim, Vti1b, Vwf, Wnk1

Gene list: lung cancer DOID-1324 mouse GSE14277 sample 615
Study: GSE14277
